Organism: Homo sapiens
Source: Harmonizome dataset NIBR DRUG-seq U2OS MoA Box Gene Expression Profiles
Set type: drug perturbation
Association: gene-drug perturbation associations by differential expression of gene following drug perturbation
Measurement: gene expression by RNA-seq

Increased expression (2):
RRM2, ARF1

Set: AE-89-KX47_1uM
Dose=1uM (Novartis)
